# GSE137325 2 V 0 COPANLISIB HUMAN

Organism: Homo sapiens
Source: Enrichr library RummaGEO DrugPerturbations 2025
Set type: genes differentially expressed after treatment with a drug or compound
Resource: https://rummageo.com/

Up-regulated or higher (964):
AVPR2, RBM39, PCBP2, SLC6A13, RSPO3, ASXL1, DPCD, ANXA11, WASHC2C, PLIN4, VEZF1, LGALS3, DHPS, LRRC25, RNF169, SLC23A1, RNF138, ZNF808, CYB561D1, SARAF, PNRC1, TSPAN7, LGMN, EPB41L1, TRIM52,
CFAP96, ENAM, PARVB, ZNF777, PNKD, C12orf42, ARRDC4, TMEM59, FAM117A, ABCB1, PABPC4, SYT12, TCL1B, UQCRH, NCF1, PEX12, ZHX2, TMUB2, KDM2A, DDX17, HILPDA, S1PR2, NREP, MNMIP1, ZNF652,
LMTK2, PRKRIP1, OTUD5, RAB6B, GP1BA, ZC3H12D, ITM2B, ST3GAL1, ASB5, RSRP1, AMIGO1, BACE1, ZNF821, MXD1, ZNF493, MUC4, TRAM2, ZNF462, TSR2, VSIG2, RGS2, CREBBP, VPS26B, INSIG2, PHF21A,
KIF13A, KCNH8, ATG14, IL13RA1, NOL3, GALNT2, PTK6, NLGN2, RXRA, GCSAM, TLCD5, SLC38A1, MORC3, TMEM18, ZIM3, SYT4, GADD45A, SATB1, JCHAIN, DSCAM, ZNF419, POPDC2, ERV3-1, SECISBP2L, C17orf100,
PARP14, TENT5C, MUSTN1, ZNF548, XPC, SSTR3, TCAP, SETDB1, BEX2, LRIF1, FAM229A, FAM199X, ZNF554, PLCL2, H2AC6, CNNM3, SOX4, ZKSCAN8, DACT1, TMEM120A, ALDOC, ZBTB39, JMY, ZNF587, NR4A2,
ZNF26, NPHP3, TNFRSF17, BTN3A2, STARD9, HSBP1L1, KHDC4, TAF1, PGK1, ZFP14, BTNL9, CTSS, PHC3, SLC24A1, TENT5A, IPCEF1, ZNF836, CBX1, AKR1C1, TNKS, HEXIM1, RFFL, ABR, FAM168A, ZNF559,
SAMTOR, SMCR8, BAZ2A, ZNF33B, EIF4EBP3, SERINC5, ZNF561, DIRAS1, ATXN1L, TLE1, AK3, CD99, YOD1, SORBS3, ZNF12, NRN1, PIK3CG, PHF24, MYO1D, GARIN1B, HERPUD2, USF2, KCNN1, DCUN1D2, CST7,
B3GNT7, ZNF862, TSPAN14, MXI1, ZNF717, SPAG4, GGA2, PCMTD2, INSR, ETV6, LAIR1, ZBED11, MYO1E, SPATA31G1, ASB7, ZNF420, PRKCE, CEP89, YPEL2, PCSK5, IRF4, PLEKHA8, RNF185, ANKRD37, CAPN12,
CTDSP2, ZNF544, YPEL4, ZBTB18, ZNF606, AK9, MDM4, TRIM4, WASF1, CRTAP, APOBEC3H, HNRNPC, SH3BP5, PCBP3, KLHDC8B, TRIM7, C14orf93, TCP11L2, ZC3HAV1, TSC22D3, GOLGA6C, ZFP62, SLC8B1, NMRK2, VDR,
KCNJ14, WBP1L, KDM5B, IFT38, NUAK2, PRKAB2, SMIM26, KBTBD3, DYRK2, GSTM2, TSPYL2, VOPP1, TICAM1, TXLNB, KDM3B, SMAD5, PPP2R5B, IRF1, STX6, MKRN1, GARIN1A, ZBTB37, P4HA2, GKN1, DCAF16,
SLC25A53, MYO3B, GDPD3, VPS36, MTHFSD, HLA-DQB2, AREG, OXA1L, CYTIP, ZBTB4, BIRC7, PCMTD1, CTNND2, INKA2, DHX8, ZNF805, DCAF4L1, PTPRF, TENT4B, PELI1, EEIG1, PTAR1, SGK3, HOMER3, KLHL21,
LMBR1L, KCTD7, TBXT, EIF3F, ZMAT1, RNF170, IKZF4, C11orf71, MICB, EID2B, SLC45A2, NPIPB2, CCDC117, BTN2A1, CYP2U1, ZNF320, ZNF385C, GFOD2, ILRUN, ZNF599, ZNF432, POLI, SPATA31H1, C2orf68, TCEA2,
ATF5, SPOCK2, PLIN3, MKRN3, FBXL20, AGBL5, IFNAR2, ERN1, PCSK6, UNC5CL, CPLX1, GNPDA1, DHRS3, ASAH1, SSR2, CTSB, STK38, SCN4B, CD52, THRA, CD63, FRMD4B, KCND1, CRY2, ZNF226,
FHDC1, MARCHF8, IFT140, ZNF608, PIP5K1C, EZH1, UHRF2, SEPTIN6, UBN1, KRABD2, TMEM94, HSPA6, FAM193A, DNAJB13, CDS2, AOC2, PBX2, ADM, GPR157, FAM32A, AGER, SERPINH1, SYTL3, MARK4, OS9,
PPP1R3E, ZFYVE1, SERPINI1, GVQW3, BCL6, MED13L, GLMP, FAM117B, APH1B, ATXN7L3, ZNF19, IDS, CCNG2, B4GALT1, PRDM1, SERPINE1, RPL37, ZNF585A, BAIAP3, CHRM5, SCAI, CDHR3, PIK3IP1, HOXB9, SGSH,
MTSS1, PDE4D, UBN2, CCDC110, CSTB, USP49, RRM2B, OSCP1, DSG3, EIF3L, TMPRSS6, ACP5, ZNF416, EDA2R, GNS, ZNF766, SLC6A16, MTX3, GOLGA8A, ORAI3, P4HB, LZTFL1, TPM2, STAT3, GNRH1,
MCL1, ZSCAN20, RBM4B, TEX29, ZNF396, MASP2, DAZAP2, RPRD2, ZNF609, LONP1, TRIM25, IST1, CALML4, ARK2N, GNG7, AKAP13, KLF10, RIPOR2, CDADC1, CTSK, TSPAN33, VAT1, RGS10, PPP1R3B, AFF1,
MAP3K5, DNAJB4, CFLAR, ERAP2, PPP1R2, MAP3K8, PNOC, PBXIP1, COLEC11, RPL14, FER1L5, CCDC17, CIB1, ZNF841, HSPA1A, SDCBP2, PAIP2B, IFT20, SCARB2, SMIM3, VPS4B, ENO1, WDR59, SBF2, HLA-E,
VAMP2, AMFR, MARF1, NATD1, C8orf58, TTYH1, BAG3, PCDHGA2, NEK6, IL3RA, RORA, CAMK1D, ATXN7L3B, GLB1, CDKN1C, KLK1, PCF11, RGPD6, ZNF585B, MINDY2, TNFRSF11A, ZNF776, SEC14L1, ZSCAN25, CILK1,
CRTC3, OTUD3, ANKRD30B, MAP1LC3B, FOS, NPC2, DIPK2A, TNNT3, CYP11A1, WWTR1, AUTS2, PARD6G, KIAA1217, PDZD2, UPK2, F8, CLASP1, GDE1, MPP3, REELD1, TIPE1, SLPI, SELPLG, TBX6, TLR4,
BTG1, ZNF160, KIAA1614, SCPEP1, GIT2, MORC2, NBPF12, PLXNA3, SLC6A20, GAL3ST1, LETMD1, SERTAD2, HMOX1, HINFP, GABRR2, HECA, ZNF671, ING4, NANOS1, FCMR, CSRP2, ZNF266, TP53TG5, DYNC2I1, IGF1R,
YEATS2, OR2G6, ZNF235, RBM33, SLC35D2, PLP2, CACNA1F, HOXB3, MMAB, CRLF2, SLC26A11, HOXC9, PLAG1, TFRC, SMIM7, STK24, CHMP1B, VKORC1, ARHGEF3, NAPB, ACACB, ZNF251, YTHDC1, CMTM6, PCGF3,
SFSWAP, CLASRP, BLK, RASSF6, SMIM24, SLC35E2B, OTUD1, PRRG4, ANKZF1, NOA1, VIPAS39, MOSPD1, BMF, SYNRG, RNF19A, SPSB1, ATM, CAV1, KDM3A, KCNA3, BRD1, VTI1B, TESK2, MOAP1, NLGN3,
ZKSCAN1, IGBP1, CETP, AICDA, TMEM116, MED20, WNK4, C12orf76, WNT5A, ARRDC2, TCF7L1, CALCOCO1, CFAP45, ARLN, TMED4, ZFP64, RENBP, MYLIP, CALHM6, BMERB1, WBP2, PALM2AKAP2, HLA-DRA, DAND5, AP3S1,
PIGU, NMT2, TGFBR3, GTF2IRD2B, PIGV, PTGER3, RAPGEF2, PDE2A, FAM246C, PRKCH, GDF9, ZNF227, FAM162A, ANKRD10, IL17RA, KLHL24, PPCS, NCOA3, DEDD2, KANSL3, CLEC12B, STBD1, PNISR, TMX4, TLR6,
RAB29, CYP2R1, EPS8L2, KLF4, CLEC18B, PPARA, ZNF101, GUCA1B, BCDIN3D, F11R, KLF5, WHRN, NLRP1, ATP2A1, CPPED1, GAPDH, SH2D4B, FZD4, ARID5B, RNF181, ZNF345, ZNF875, BMP4, SGMS1, IMPG2,
TMEM268, PDPR, KIAA0040, HGSNAT, TNXB, ZNF737, LRIG1, KDELR1, RICTOR, CCR7, CCDC134, MRFAP1, ZFP36L2, TNRC6B, PARP6, IFITM1, FYRD1, SMARCB1, TZMP1, ZNF552, F2R, ZNF563, FAM168B, FABP3, ZCCHC24,
SLC35B3, TRIM71, WASHC2A, FAM228B, CABP7, PADI2, HMCES, TXNDC11, BEAN1, EFNA3, ULK1, IRS2, MAVS, PRSS27, GLG1, TRPV1, BCL7A, BNIP3, FRMD6, GARRE1, KCNJ5, ZNF487, BTN2A2, BROX, ZNF562,
TTC32, CCDC92, HSD17B14, TULP4, HSPA1B, ZNF394, PMP2, PLEKHA1, CDC42EP4, CD37, TPRG1L, ZNF395, KDM5A, CREBRF, IFFO2, RNASET2, CSDE1, MRPL10, PIAS1, YPEL3, PKIG, UPK1A, HBP1, NEIL1, PFKFB4,
ZC3H7A, KLHL12, ZNF558, FGFR1, BNIP3L, PLEKHG1, RETREG3, DIPK1B, NIPSNAP1, PRKCSH, PIM2, ACP6, UTY, BICD2, ANKDD1A, OAS1, GPER1, TRIM39, NXN, PPFIA4, CXCR4, VIM, MED28, DCLK3, BTN3A3,
VHL, TRIM68, KCNJ1, CCDC88C, EREG, WDR31, CD68, IL32, BTN3A1, TNFRSF10D, GPRIN3, ZNF586, RBMS2, ATP6V1G2, EIF2AK3, NT5C2, PRKX, OGA, HSF4, ATOSA, RNF152, DOK4, LRRC37B, ZMYND8, ZNF304,
KHNYN, EPB41, LATS2, ZFP90, WDR54, KMT2A, TGIF1, ST6GALNAC6, DNAJB1, ZNF605, B3GALT9, HBEGF, DNAAF9, EZR, EEF1A1, SNCAIP, ZNF619, PCYOX1, POU5F1B, CCDC28A, UBE2H, NPC1L1, MAP3K1, COL2A1, CTSF,
SESN1, IL15, BACH2, GPATCH8, RNF19B, TPI1, ZNHIT3, SDR9C7, SNCB, ITM2C, RNPC3, FBXO32, FZD7, LASP1NB, RAB37, MBNL2, MYO1H, ZNF761, TNFSF12-TNFSF13, ZNF16, CTSA, ZNF616, PCDHB14, WASF2, SMAD3,
LY9, PLEKHA2, ADHFE1, SSH2, HPCAL1, ZNF506, TCAF2, ZNF417, CPNE1, NUTM2D, SCYL3, ETS1, RNF10, PLK2, ADCY4, TRIM74, DNMBP, GMFG, HSD17B11, ZNF350, PTGR3, RAB11FIP1, ARRDC3, DTD1, GATAD1,
TP53INP1, ZFAND2A, PRDM2, HSPA1L, RNF114, LHPP, LHFPL2, NRBP1, JMJD7-PLA2G4B, FFAR3, SNX29, GOLGA6L4, KRT10, ZNF577, DSTYK, TMEM242, ZDBF2, ZSCAN2, SPIN3, TAF7, CUTA, NHEJ1, CLVS1, TMEM140, ACVR2A,
OSBPL2, EFEMP2, BRD8, DUSP12, REM2, SGK1, MDM2, ZBTB22, CDKN1B, CCN3, CCDC69, TSHZ1, TXNIP, ZDHHC4, EIF1, PIGC, ADAM2, CASTOR2, MED23, H4C15, AHNAK, PDE4B, ZNF275, GPR179, ABLIM1,
PHF1, PRR5-ARHGAP8, MTMR3, HIPK2, BCKDHA, PIK3R5, SNAI1, CRTAC1, POFUT2, ADNP2, GPATCH2L, ZNF546, MFHAS1, SYS1, NLRP4, S1PR1, CCL28, SPINK13, ARID3B, TRIM56, HMBOX1, SLC2A5, ERC2, BTG2, RUBCNL,
SLC5A3, C6orf163, DHFR2, MUC12, HMG20A, TSSK3, ZBTB5, RRAGB, RND1, KLF13, L1CAM, BSDC1, PEDS1, CTSD, ISCU, CERCAM, EPHA8, ZNF211, WIPI2, B4GALT3, LMBRD1, COQ8A, ANKRD7, FOSB, C8orf44-SGK3,
PODXL, ZNF550, MAP4K4, SH3PXD2A, LOC112694756, FOXO4, PIWIL2, TRAK1, CDC42SE2, SLC44A2, ACD, GUCA1ANB-GUCA1A, PIGG, ITCH

Down-regulated or lower (1741):
AAGAB, AARS1, AASS, ABAT, ABCB10, ABCB6, ABCB8, ABCD3, ABCF2, ABCG2, ABHD11, ABHD12, ABHD17C, ABHD6, ABRACL, ACAA2, ACACA, ACAD9, ACADM, ACAP3, ACBD6, ACE, ACLY, ACO2, ACOD1,
ACOT7, ACOX3, ACSL3, ACTG1, ACTN4, ACTR10, ACTR2, ACTR3, ACY1, ADAM15, ADAM23, ADAMTS12, ADARB1, ADARB2, ADAT2, ADCY8, ADGRB3, ADGRE2, ADGRF3, ADGRG3, ADGRG5, ADISSP, ADRA2A, ADRM1, ADSL,
ADSS1, ADSS2, AEBP1, AGAP2, AGFG2, AGL, AGMAT, AHCY, AHI1, AHNAK2, AIFM1, AIG1, AIMP2, AK1, AKAP1, AKAP5, AKR1A1, AKR1B1, AKT1S1, ALDH18A1, ALDH1B1, ALDH1L1, ALDH3A2, ALG8, ALOX5AP,
ALPK2, ALYREF, ANAPC15, ANAPC5, ANAPC7, ANKRD13B, ANKRD36C, ANKRD44, ANXA2, ANXA3, ANXA6, ANXA7, AP1B1, AP1S2, AP3B1, AP3M2, APCDD1, APEH, APEX2, APLP2, APOBEC3C, APOBEC3G, APOO, APTX, ARF6,
ARHGAP20, ARHGDIB, ARHGEF17, ARHGEF39, ARIH2, ARMC6, ARPC1B, ARPC2, ARPC4-TTLL3, ARPC5, ARPC5L, ASCC3, ASF1A, ASF1B, ASL, ASNS, ASPH, ASRGL1, ASS1, ATAD3A, ATAD3B, ATG4A, ATIC, ATOSB, ATOX1,
ATP1A3, ATP1B3, ATP2B4, ATP5F1A, ATP5F1B, ATP5F1E, ATP5MC1, ATP5MF, ATP5MK, ATP5PB, ATP5PD, ATP5PF, ATP6AP2, ATP6V0A1, ATP6V0E2, ATP7A, ATP8B2, ATPAF1, ATPSCKMT, ATRIP, AUNIP, AURKB, AVEN, B4GALT2, B4GALT7,
B9D1, BABAM1, BABAM2, BAG2, BARD1, BATF, BCAR3, BCAS3, BCAT2, BCKDHB, BCL2A1, BCS1L, BDH1, BEND6, BEX3, BICD1, BICDL1, BID, BIN2, BLMH, BLTP2, BNIP1, BOLA3, BOP1, BPNT1,
BRCA1, BRD3, BRI3BP, BRIP1, BTBD6, BTK, BYSL, BZW2, C11orf24, C11orf98, C12orf75, C1orf159, C1orf53, C1QBP, C3orf80, C9orf40, CA2, CAAP1, CABLES2, CACNA2D1, CADPS2, CALD1, CALM1, CALM2, CALR,
CAMK1, CAMK2B, CAMKMT, CAND2, CAP1, CAPZB, CARD9, CARM1, CARNMT1, CBX5, CBX6, CCDC14, CCDC152, CCDC18, CCDC184, CCDC34, CCDC71, CCDC86, CCL20, CCL22, CCL3, CCL3L1, CCL4, CCM2L, CCND1,
CCNE1, CCNE2, CCNH, CCT2, CCT3, CCT4, CCT5, CCT6A, CCT7, CD163L1, CD180, CD22, CD300C, CD4, CD53, CD84, CD9, CDC123, CDC25A, CDC45, CDC6, CDC7, CDCA3, CDCA4, CDCA5,
CDCA7, CDH12, CDH23, CDK11B, CDK14, CDK2, CDK2AP1, CDK4, CDON, CENPI, CENPK, CENPM, CENPO, CENPP, CENPW, CENPX, CEP170B, CEP72, CEP78, CEP85, CGAS, CGN, CHAC1, CHAC2, CHAF1A,
CHAF1B, CHCHD1, CHCHD4, CHD1L, CHORDC1, CHRAC1, CHST10, CHSY3, CHUK, CIAO2A, CIBAR1, CIP2A, CISD1, CKLF, CLASP2, CLCF1, CLDND1, CLEC16A, CLEC4A, CLIC1, CLN6, CLPB, CLPTM1L, CLSPN, CLTA,
CLTB, CMAS, CMPK1, CMSS1, CNN2, CNOT11, CNOT9, CNPY3, CNPY4, CNTLN, COA4, COA6, COCH, COL22A1, COL4A5, COL4A6, COLQ, COMMD1, COMMD8, COMT, COPRS, COPS6, COQ10B, COQ2, COQ3,
CORO1A, CORO6, COX17, COX18, COX5A, COXFA4, CPA4, CPM, CPOX, CR2, CREB3L4, CRELD2, CRISPLD1, CROT, CRYBA1, CRYBG1, CS, CSNK2B, CSTF2, CSTF3, CTNNAL1, CTNNBIP1, CTNNBL1, CTPS1, CTSZ,
CTU2, CUEDC1, CUEDC2, CXCL9, CYB5B, CYCS, CYFIP1, CYP1B1, DAD1, DARS2, DAZAP1, DBI, DCAF7, DCBLD1, DCPS, DCTPP1, DDAH1, DDIT4, DDX11, DDX28, DDX49, DDX5, DDX56, DDX60, DECR1,
DENND3, DEPDC1B, DERA, DESI2, DFFA, DGAT2, DGKG, DGKI, DHCR24, DHCR7, DHDDS, DHFR, DHODH, DHRS4, DHRS4L2, DHRS7, DHRS7B, DHRS9, DHX9, DIAPH1, DIAPH2, DIAPH3, DIS3L, DISC1, DMAP1,
DMD, DNA2, DNAAF5, DNAI3, DNAJA3, DNAJB5, DNAJC10, DNAJC11, DNAJC6, DNAJC9, DNMT1, DOCK2, DOK1, DONSON, DOT1L, DPAGT1, DPH2, DPM2, DPP3, DPYD, DRC8, DSCAML1, DSCC1, DSG4, DST,
DSTN, DTD2, DTL, DTWD2, DTX3L, DTYMK, DUSP10, DUSP13A, DUSP2, DUSP4, DUSP5, DUSP7, DUT, DYNC1I2, DYNLT3, E2F1, E2F2, E2F4, E2F7, EARS2, EBNA1BP2, ECE1, EEF1AKMT4, EEF1E1, EEF2KMT,
EEIG2, EFTUD2, EGR1, EGR2, EGR3, EGR4, EHD4, EIF1AY, EIF2B2, EIF2B3, EIF2B5, EIF3C, EIF3I, EIF3K, EIF4E, EIF4EBP1, EIF4G1, EIF4G3, EIF5A2, EIF5AL1, EIF5B, EIF6, ELAC2, ELAVL1, ELMO1,
ELOVL1, ELOVL2, EMB, EMG1, EMID1, ENOSF1, ENTR1, ENTREP2, EPB41L4A, EPS8, ERAP1, ERBB4, ERCC2, ERLIN2, ERLN, ESCO2, ESD, ESPL1, ESYT1, ETFA, ETV1, ETV4, EWSR1, EXOC2, EXOSC1,
EXOSC3, EXOSC4, EXTL2, EZH2, FABP5, FAH, FAHD2A, FAM111A, FAM120A, FAM135A, FAM171B, FAM174A, FAM184A, FAM216A, FAM50A, FANCA, FANCD2, FANCE, FANCG, FANCI, FANCL, FANCM, FAR2, FARSA, FASN,
FBXL5, FBXO6, FCER2, FCRL5, FCRLA, FDFT1, FDPS, FDX1, FEN1, FERMT3, FERRY3, FGD6, FGF13, FHOD1, FIBP, FIRRM, FKBP10, FKBP11, FKBP1A, FKBP3, FKBP5, FKBPL, FLAD1, FLNA, FLT1,
FOCAD, FOSL1, FOXA1, FOXD4, FOXM1, FOXP2, FOXRED1, FRAS1, FRMD4A, FRY, FSD1, FTH1, FTO, FTSJ1, FTSJ3, FUCA2, FUNDC2, FUOM, FUS, FUT4, FUT8, FXN, FYN, G6PC3, GABARAPL2,
GALE, GALM, GALNT14, GANC, GART, GBE1, GBP1, GCA, GCAT, GCDH, GCH1, GCLM, GCNT1, GDAP1, GEMIN4, GEMIN5, GFM1, GFOD1, GFUS, GGH, GGTA1, GHITM, GINS1, GINS2, GINS4,
GLDC, GLI3, GLRX, GLRX2, GLRX5, GLYAT, GLYR1, GMDS, GMNN, GMPPB, GNG5, GOLIM4, GOT2, GPAT2, GPATCH4, GPD1L, GPD2, GPHN, GPKOW, GPN3, GPR132, GPR183, GPR3, GPR65, GPR84,
GPRIN1, GPS2, GRAMD1A, GRAMD1B, GRB10, GRHPR, GRK6, GRM3, GRPEL1, GRWD1, GSN, GSR, GSTK1, GSTM4, GTF2E2, GTF2F2, GTF2H2C_2, GTF2H4, GTF3A, GTF3C6, GUCY1A2, GUCY1B1, GXYLT2, GYG1, H2AX,
H2AZ1, H2AZ2, H3-3B, H4C15, HADH, HADHA, HARS1, HAT1, HAUS1, HAUS5, HAUS7, HAUS8, HCFC1, HCK, HCLS1, HDAC2, HDDC2, HEATR3, HELLS, HEY1, HEYL, HIBADH, HIBCH, HIC1, HIGD1A,
HIRIP3, HLA-DOB, HMBS, HMGN2, HMGN3, HMGN5, HMOX2, HMX3, HNRNPA0, HNRNPA2B1, HNRNPA3, HNRNPAB, HNRNPF, HNRNPK, HNRNPL, HNRNPLL, HPDL, HPRT1, HPS3, HPS5, HROB, HSD17B10, HSD17B4, HSPA8, HSPD1,
HSPE1, HTATSF1, HTR6, HTRA2, HUWE1, HVCN1, HYOU1, IARS1, IARS2, ICMT, ID1, ID3, IDH2, IDH3A, IDI1, IER2, IFI27, IFI30, IFI44, IFIT5, IFITM3, IFRD2, IFT25, IFT57, IKBKB,
IL21R, IL23A, IL36G, IL4I1, IL6R, ILDR2, IMMP2L, IMMT, IMPA2, IMPDH1, INAFM2, INF2, INHBE, INO80C, INPP1, INPP4A, INTS10, IPO11, IPO4, IPO9, IQCJ-SCHIP1, IRF2BP2, IRF2BPL, IRF8, ISG20L2,
ITGAX, ITGB3, ITGB7, ITK, ITPRIPL1, IVNS1ABP, JAG1, JAKMIP2, JMJD4, JMJD7, JPT1, KATNB1, KCNC3, KCNH8, KCNMA1, KCNN4, KCTD12, KDELR2, KDM1A, KHDRBS2, KIAA0930, KIF15, KIF18B, KIF20B, KIF21B,
KIF22, KIF24, KIF26B, KIF7, KIFC1, KLHL13, KLHL42, KNL1, KNTC1, KPTN, KYAT1, KYNU, L3MBTL2, LAMB3, LANCL3, LAP3, LARGE2, LAS1L, LCK, LCP2, LDHB, LDHD, LDLR, LETM1, LGALS12,
LGALS9C, LIF, LIMA1, LMNB1, LMO2, LOC102724560, LOXL3, LPCAT3, LPCAT4, LRBA, LRCH3, LRIG1, LRIG3, LRP3, LRP8, LRR1, LRRC34, LRRC45, LRRCC1, LSM4, LTA, LYLDT1, LYPLA1, LYRM4, LZTS1,
MACF1, MACROD2, MACROH2A1, MAD2L1, MAD2L2, MAFG, MAN2B1, MAP3K20, MAPK10, MAPK13, MAPK8IP1, MAPKAPK3, MAPKBP1, MAPRE1, MAPRE2, MARK1, MARS1, MARS2, MAST2, MATCAP1, MB21D2, MBNL1, MBNL3, MBOAT2, MCAM,
MCCC1, MCM10, MCM3, MCM4, MCM6, MCM7, MCM8, MCOLN2, MDH1, MDN1, MEA1, MED12L, MED14, MED27, MELK, METAP1, METTL1, METTL13, METTL15, METTL2A, METTL2B, METTL3, METTL4, MFSD2A, MGLL,
MGST1, MICAL2, MICALL2, MICOS10, MIOS, MIS18A, MLH1, MLXIPL, MMACHC, MMP7, MOCOS, MOV10, MOXD1, MPC1, MPC2, MPDU1, MPEG1, MPP2, MPV17L2, MRPL11, MRPL12, MRPL13, MRPL17, MRPL18, MRPL19,
MRPL20, MRPL24, MRPL35, MRPL37, MRPL46, MRPL47, MRPL48, MRPS11, MRPS15, MRPS16, MRPS23, MRPS25, MRPS34, MRPS35, MRPS7, MRPS9, MS4A7, MSH3, MSL3, MSTO1, MTCH2, MTERF3, MTFR2, MTHFD1, MTOR,
MTX2, MUC13, MUCL3, MUS81, MUSK, MYBBP1A, MYBL2, MYCBP2, MYH9, MYL12A, MYL12B, MYL6, MYL9, MYO19, MYO1F, MYO1G, MYO7B, MYOM1, MZT1, NAA10, NAA20, NAA38, NAB2, NAGA, NAP1L3,
NAP1L4, NAP1L5, NARS2, NASP, NAXE, NBAS, NBDY, NBEA, NBPF26, NBPF8, NCAPD3, NCAPG, NCAPG2, NCBP1, NCF2, NCF4, NCS1, NDFIP2, NDUFA12, NDUFA6, NDUFA9, NDUFAB1, NDUFAF2, NDUFB2, NDUFB3,
NDUFB6, NDUFS1, NDUFS5, NDUFS6, NELFCD, NEXN, NFAM1, NFIX, NFKBIA, NFKBIE, NHSL1, NINJ2, NIP7, NIPAL4, NIT1, NIT2, NLN, NLRP2, NME1, NMRAL1, NMT1, NMUR1, NOC2L, NOC4L, NOL4,
NOL6, NOM1, NOMO1, NOMO2, NOP10, NOP16, NOP2, NOP56, NOP9, NPDC1, NPHP4, NPM3, NPR1, NPTN, NQO1, NQO2, NR2C2AP, NR4A1, NRDC, NRROS, NRSN2, NSD2, NSFL1C, NT5C1A, NT5DC1,
NTNG2, NUDCD1, NUDT19, NUDT5, NUP107, NUP133, NUP160, NUP188, NUP210, NUP35, NUP42, NUP62, NUP85, NUP88, NUP93, NUTF2, NXT1, OCSTAMP, OGDHL, OR5H6, ORMDL2, OSBPL10, OSGEP, OSGIN1, OSTF1,
OSTM1, OXCT1, P3H2, PA2G4, PABIR2, PAG1, PAK1IP1, PARK7, PARP1, PARP9, PARPBP, PARVG, PAWR, PBK, PCBP1, PCCB, PCDHB11, PCDHB16, PCDHGA5, PCK2, PCLAF, PCLO, PCNA, PCSK7, PCYOX1L,
PDAP1, PDCD1, PDCD11, PDCD2L, PDCL3, PDE12, PDE1C, PDHA1, PDIA3, PDIA4, PDIA5, PDLIM7, PDP2, PEA15, PELO, PER1, PEX5L, PFAS, PFKFB3, PFKM, PFN1, PGM2, PGP, PHB1, PHB2,
PHEX, PHF19, PHF6, PHGDH, PHKA1, PHKB, PHKG2, PHLDA1, PHLDA2, PI4K2B, PI4KA, PIEZO1, PIGU, PIK3C2B, PIK3CB, PIK3R3, PIK3R6, PINX1, PIP4P1, PIR, PITRM1, PKMYT1, PKN1, PKP4, PLA2G4A,
PLAU, PLAUR, PLD4, PLEKHA7, PLEKHG2, PLEKHH3, PLEKHO1, PLGRKT, PLIN4, PLK3, PLS1, PLS3, PLSCR1, PM20D2, PMS1, PNKP, PNO1, PNPO, POC1A, POGLUT3, POLA1, POLA2, POLD1, POLD2, POLDIP2,
POLE, POLE2, POLG2, POLK, POLR1G, POLR2G, POLR3D, POLR3G, POLR3H, POLR3K, POMP, PON2, POP5, POP7, POTEF, POU2F3, PPA2, PPAN-P2RY11, PPIA, PPIF, PPIP5K2, PPM1E, PPM1G, PPP1R14B, PPP1R18,
PPP1R7, PPP5C, PPP6R1, PPRC1, PPY, PRADC1, PRAME, PRDX1, PRDX3, PRELID1, PRIM2, PRKAR1A, PRKAR2B, PRKCA, PRKDC, PRMT1, PRMT3, PRMT6, PRNP, PROC, PRORP, PRPF19, PRPS1L1, PRPS2, PRTFDC1,
PRUNE2, PSAT1, PSD4, PSMA1, PSMA2, PSMA3, PSMA5, PSMA6, PSMA7, PSMB1, PSMB2, PSMB3, PSMB7, PSMC2, PSMC3, PSMC4, PSMC5, PSMC6, PSMD1, PSMD11, PSMD13, PSMD14, PSMD2, PSMD3, PSMD8,
PSME1, PSME2, PSME3, PSMG1, PTBP1, PTHLH, PTPMT1, PTPN6, PTPN7, PTPRC, PTRH1, PUS7, PUSL1, PWP2, PYCR1, PYCR3, PYDC1, PYGL, QPCT, QPCTL, QTGAL, RAB15, RAB31, RAB33A, RAB33B,
RAB5IF, RABEPK, RABGGTB, RAD51, RAD51AP1, RAD51C, RAD51D, RAD54L, RADX, RAI1, RALGAPA2, RANBP1, RANGRF, RAP1GDS1, RAP2C, RBBP7, RBBP8, RBFA, RBFOX2, RBM28, RBM47, RBMS1, RBPMS2, RCC1, RCCD1,
RDH11, REC8, RECQL, RECQL4, REEP1, RELL2, RETREG1, REXO2, REXO5, RFC2, RFC3, RFC4, RFC5, RFK, RFT1, RFTN1, RGMB, RGS12, RGS14, RGS16, RGS18, RIDA, RIN2, RINT1, RIOX1,
RIOX2, RMDN3, RNASEH2A, RNASEH2B, RNF157, RNF167, RNF43, RNPEP, RPA3, RPAP3, RPE, RPIA, RPL22L1, RPL26L1, RPL39L, RPP25, RRAD, RRAGA, RRM1, RRM2, RRP12, RRP1B, RRP36, RRP7A, RRP9,
RRS1, RSRC1, RSU1, RTCB, RTEL1, RTN1, RUNX3, RUSC2, RUVBL1, RXYLT1, S100A11, SAAL1, SACK1D, SACK1G, SAE1, SAMHD1, SAMM50, SAPCD2, SCAF1, SCAMP2, SCAMP3, SCARF1, SCCPDH, SCFD2, SCLT1,
SCLY, SCMH1, SCOC, SDHB, SDHC, SEC14L3, SEC23B, SEC61B, SEL1L3, SEMA3A, SEMA7A, SENP3, SEPHS1, SEPTIN3, SERPINA2, SERPINB2, SF3B3, SFT2D1, SFXN2, SH2B3, SH2D2A, SH3BGRL3, SH3PXD2B, SH3RF1, SHCBP1,
SHLD1, SHMT1, SHQ1, SHTN1, SIGLEC5, SIGMAR1, SKIC8, SLAIN1, SLAMF1, SLC16A10, SLC16A7, SLC17A9, SLC19A1, SLC25A10, SLC25A11, SLC25A13, SLC25A15, SLC25A16, SLC25A17, SLC25A19, SLC25A2, SLC25A21, SLC25A22, SLC25A32, SLC25A33,
SLC25A37, SLC25A39, SLC25A5, SLC27A2, SLC27A6, SLC29A2, SLC31A1, SLC35G2, SLC37A2, SLC38A12, SLC39A11, SLC39A8, SLC43A1, SLC4A4, SLC4A7, SLC50A1, SLC5A6, SLC6A4, SLC6A9, SLC71A2, SLC7A11, SLC7A8, SLCO2B1, SLCO4A1, SLFN11,
SLX9, SMC1A, SMIM13, SMPD2, SNAP29, SNF8, SNRNP40, SNRNP70, SNRPC, SNRPE, SNRPF, SNTA1, SNX22, SOAT1, SOAT2, SOBP, SOD1, SP140, SPARC, SPATA3, SPATS2L, SPC24, SPC25, SPCS2, SPCS3,
SPICE1, SPIN4, SPRY2, SPRY4, SPTA1, SPTSSA, SQLE, SRBD1, SRC, SRD5A3, SREBF1, SRF, SRFBP1, SRI, SRMS, SRP19, SRPK1, SRPRA, SRPRB, SRRM5, SRSF1, SRSF12, SRSF9, SSRP1, ST3GAL4,
ST8SIA4, STAC, STAM2, STAMBPL1, STARD5, STC2, STEAP1, STEAP3, STK38L, STK39, STUM, STX11, STXBP1, STXBP6, SUB1, SUCLA2, SUCLG1, SUSD1, SUV39H1, SV2A, SVIP, SYCP2, SYMPK, SYNC, SYT1,
TACC3, TAF13, TAF5, TALDO1, TAMALIN, TAS2R14, TBC1D31, TBC1D4, TBC1D5, TBC1D7, TBCD, TCEAL6, TCEAL9, TCF19, TCOF1, TCTN3, TDRKH, TEDC2, TENM3, TERF2IP, TERT, TES, TESPA1, TET2, TEX9,
TFB1M, TFDP1, TFPI2, TGM5, THTPA, TICRR, TIMCC, TIMELESS, TIMM10, TIMM17A, TIMM22, TIMM23, TIMM23B, TIMM50, TIMM8A, TIMP1, TIPIN, TK1, TLCD1, TLCD3B, TLN1, TLNRD1, TLR3, TM4SF19, TMA16,
TMCO6, TMEM106C, TMEM109, TMEM11, TMEM117, TMEM138, TMEM144, TMEM165, TMEM177, TMEM201, TMEM273, TMEM38B, TMEM54, TMEM64, TMSB4X, TMTC4, TMX1, TNF, TNFAIP8, TNFRSF21, TNFRSF4, TNFRSF6B, TNFSF14, TOE1, TOMM34,
TOMM40, TOMM40L, TOMM5, TOMM6, TONSL, TOP3A, TOR3A, TOX, TOX4, TP53I3, TPGS2, TPM3, TPM4, TPMT, TPRG1, TRAF3, TRAF5, TRAIP, TRAP1, TRAPPC10, TRAPPC14, TRAPPC4, TRAPPC9, TRIB3, TRIM47,
TRIM51, TRIM6-TRIM34, TRIM60, TRIP13, TRIP6, TRMT11, TRMT61B, TRMU, TRPV2, TSEN15, TSEN54, TSLIG3A, TSPAN3, TTC39A, TTI1, TTI2, TTL, TTLL12, TTLL4, TUBA1A, TUBA1B, TUBA1C, TUBA4A, TUBA8, TUBB,
TUBB2A, TUBB4A, TUBB4B, TUBB6, TUBG1, TUBGCP3, TUFM, TXN2, TXNDC17, TXNDC9, TXNRD1, TYMS, TYRO3, TYW3, U2AF2, UBA1, UBA5, UBE2G2, UBE2L6, UBE2M, UBE2N, UBE2T, UBE3D, UBIAD1, UBL4A,
UBQLN2, UBQLN4, UBR7, UBTF, UCHL5, UCK2, UCP2, UFD1, UGGT2, UHRF1, ULBP2, UNG, UQCC2, UQCR10, UQCRQ, URB2, UROD, UROS, USP13, USP18, USP39, USP48, USP51, UXT, VAMP8,
VANGL1, VARS1, VASH2, VASP, VAV1, VAV3, VBP1, VCAN, VCP, VDAC3, VLDLR, VMP1, VPS29, VPS45, VPS72, VRK1, VSIG2, VWA8, VWDE, WARS1, WDHD1, WDR1, WDR4, WDR41, WDR46,
WDR62, WDR76, WDR77, XCL1, XCL2, XIRP1, XK, XPNPEP1, XPO1, XPO4, XPO5, XPO6, XRCC5, XRCC6, XXYLT1, XYLB, XYLT1, YARS2, YIF1A, YRDC, YTHDC2, YWHAB, YWHAH, YWHAQ, ZC3H12C,
ZCCHC10, ZFAND6, ZFHX4, ZFP36, ZFP36L1, ZGRF1, ZHX3, ZMIZ1, ZMYND10, ZMYND19, ZNF593, ZNF804A, ZNRD2, ZWILCH, ZWINT, ZYG11A

Study: GSE137325
